# Dual Med12 Prc1-Dependent Ncrna-Mediated GSE73352 7

Organism: Mus musculus
Source: Enrichr library RNAseq Automatic GEO Signatures Mouse
Set type: genes differentially expressed between conditions of a GEO RNA-seq study

Up-regulated or higher (250):
Ackr4 Acsl3 Acta2 Adcy6 Adgra2 Adgrl2 Afap1 AI661453 Aif1l Amotl1 Amotl2 Anxa1 Anxa3 Anxa5 Ap3b2 Arap3 Arg1 Arhgef5 Arl4c Baiap2l1 Bcam Bmp1 Bmp8b Btn1a1 Ca2
Ca4 Cacna1g Cald1 Card10 Ccn1 Ccn4 Cdc42ep1 Cdcp1 Cdx1 Cgn Chst15 Cilp2 Clcn5 Cldn6 Cnn2 Col12a1 Col1a1 Col2a1 Col3a1 Coro6 Crabp2 Crlf1 Csf1 Csn3 Csrp1
Ctdspl Cxcl16 Cyp1b1 Cyp26a1 Dag1 Dhrs3 Dok2 Dsc2 Dusp14 Dusp5 Dusp9 Dzip1l Efnb1 Egfr Ehd2 Epb41l1 Erbb3 Errfi1 Ets1 F5 Farp1 Fgfr2 Fhl1 Flt1 Flvcr2
Fndc3c1 Fosl2 Fras1 Fut4 Fzd2 Gata2 Gata3 Gatm Gcm1 Gli3 Gng10 Gpat3 Gprc5c Greb1l Grip1 Gsn Gyg1 Hand1 Hivep2 Hoxa1 Hoxa5 Hoxb1 Hoxb3 Hs6st2 Igf2
Il33 Ilk Irs2 Itga3 Itpkb Itpripl2 Izumo1r Kcnk1 Kctd11 Kif1a Klf6 Klhl13 Klhl23 Krt18 Krt19 Krt7 Krt8 Lats2 Letmd1 Lgals1 Lmod1 Lpar6 Lpgat1 Lrrn4 Lrrc15
Macc1 Magea9 Maged1 Mapkapk2 Marveld2 Mcoln3 Mdk Meis2 Mgat4b Mmp23 Mrc2 Ms4a4d Mug1 Myl9 Nes Nhsl1 Nlrp9b Nrip1 Nrk Nsd2 Nuak1 Nup62cl Nxn Oasl2 Obox4-ps11
Parp4 Parva Pbx1 Pcdh1 Pcdh7 Pdlim7 Peg3 Perp Phc2 Pitx2 Pkdcc Plin2 Ppbp Prom1 Prph Prss23 Prss8 Prtg Ptges Ptgr3 Ptpn14 Ptpru Pxdn Pmp22 Rab11fip1
Rarb Rasef Rbms1 Rbp1 Rcbtb2 Rec8 Rhob Rnf128 S100a13 Sall2 Samd4 Scarf2 Scube3 Selenon Sema3c Sertad4 Sfmbt2 Sfn Sgce Sh3bgrl Slc16a2 Slc25a21 Slc25a24 Slc25a4 Slc35g2
Slc40a1 Slc5a5 Smyd2 Snx33 Specc1 Steap3 Stmn4 Stra8 Synpo2l Syt11 Syt13 Tagln Tax1bp3 Tes Tgfb1i1 Tgfb2 Thbs1 Thbs4 Thsd4 Timp2 Tinagl1 Tmcc3 Tmem200b Tmem59l Tmprss2
Tnfaip3 Tnfrsf12a Tnfrsf19 Tnnt3 Tpm1 Tpm2 Tpm4 Tshz1 Tspan9 Unc5b Vamp8 Vgll3 Vsir Wfikkn1 Wls Wnt2 Wnt4 Wnt7b Wnt8a Wnt9a Zfp36l3 Zfp608 Zfp618 Zfp703 Zyx

Down-regulated or lower (250):
Prdm1, Dpp4, Cnpy1, Frrs1, Stmn2, Sun1, Mapt, Klf4, Ctbp2, Zic5, Cdyl2, AU018091, Hmces, Pald1, Cry1, Zfp459, Rnf125, Kat6b, Lrrc2, Pdzd4, Cubn, Catip, Ceacam20, Atp2a3, Pola1,
Zfp993, Gfod1, Habp2, Brca2, Klf8, Aoah, St8sia1, Spp1, Notch4, Cripto, Mical1, Klk1, Mllt6, Slc11a1, Tbc1d13, Klf5, Sinhcaf, Agtrap, Slc17a9, Fgf10, Hsf2bp, A2m, Rgs22, Nostrin, Arid5b,
Pou2f3, Adam23, Slc7a3, Ifitm1, Esrrb, Slc28a1, Smc1b, Kdelr3, H2-M6-ps, Ntn1, Morc1, Apod, Nanog, Slc29a1, Elavl2, Srgn, Trim25, Mob3c, Pdk1, Sox2, Ccm2l, Zbtb8a, Zic3, Mymx, Pipox,
Manba, Fetub, Cep55, Spata31d1b, Atxn3, Zfp984, Lama1, Itgb7, Nlrp4a, Dhodh, Nid1, Gfpt2, Enah, Cspg5, Tdh, Ly6g6e, Eef2k, Zfp992, Serpinb6c, Stag3, Pakap, Kdm5b, Tmc6, Pou5f1, Kbtbd11,
Otx2, Zic2, Napsa, Atp6v0a4, Myb, Bnc2, Nfatc2ip, Tdgf1-ps1, AW551984, Aplp1, Sod2, Adgrd1, Tcf4, Il6st, Xrcc5, Gpa33, Zfp42, Tns3, Sult6b1, Adap1, Tfrc, Bicral, Dennd2c, Sgk3, Mcm10,
Zfp59, Bard1, Zfp57, Slc15a1, D630039A03Rik, Chchd10, CAAA01093181.2, Tet1, Sfrp1, Hk2, Liph, Sall1, Niban1, Pitpnc1, Hsd17b14, Alg13, Tbx3, Mras, Inhbb, Fgf15, Hormad1, Lrrc34, Myo1f, Cobl, Ly75,
Tcea3, Gtsf1l, Zbtb44, Gm3500, Gjb4, Pde4d, Dnajc6, Trps1, Tgif1, Tfcp2l1, Fblim1, Ildr1, Mcf2, Zmat4, Pepf, Enox1, Dlc1, Dpys, Tcl1, Syk, Rpl10l, Cmklr1, Wdr82, Socs2, Mybl2,
Ano9, Igf2bp2, Fgf4, Fbrsl1, Nr5a2, Lrriq4, Lap3, Spry2, Triml2, Jam2, Gli2, Helb, Rest, Rrn3, Etv5, Ccdc121, Stat3, Mitf, Laptm5, Rbbp5, Mycn, Abca1, Plxdc1, Map7d3, Mkrn1,
Snx10, Slc5a11, Shisa2, Rragb, Cdc5l, Itga6, Aff1, Vegfc, Mov10, Lifr, Ceacam1, Celf4, Gcnt2, Map1b, Hck, Aqp8, Eed, Atp1b1, Ncam1, Dnah8, Scarb2, Septin1, Pfkp, Cpt1a, Sfrp4,
Klf9, Treml2, Hnf4a, Srm, Hap1, Lypla1, Usp28, Hydin, Prdm14, Tet2, Fzd5, Sema5b, Acsbg3, Spry4, Mlh3, Klf2, Epha4, Ccdc141, Msh6, Phc1, Acp6, Parp1, Gnpda1, Kirrel2, Nr0b1

Study: GSE73352
